Organism: Mus musculus (genes given as human orthologs)
Source: ChEA3 benchmark signatures
Content: genes that go up after a single transcription factor is knocked out, knocked down or overexpressed (GEO study)

Genes (372):
ABCA1, ABHD12, ABHD3, ABHD8, ACAA2, ACAT1, ACAT2, ACSBG1, ACSL6, ADGRB1, ADGRB2, ADGRG1, AKR1A1, AMFR, AMPD2, AMPD3, ANP32B, ANXA5, AP3S1, APLP1, APOE, ARF4, ARFIP1, ARL2BP, ATP1A1,
ATP5F1B, ATP5MF, ATP5MK, ATP5PB, ATP5PD, ATP5PF, ATP6V0C, ATP6V0D1, ATP6V0E1, BASP1, BCAN, BTF3, CACNG4, CACYBP, CADM1, CALM1, CALM2, CALR, CAPZA1, CAT, CBFB, CBX6, CCDC136, CCND1, CCND2,
CCND3, CCT2, CCT7, CD9, CDC42SE2, CDH11, CDH2, CDK1, CDK2AP1, CDK4, CDKN1C, CFAP36, CHTOP, CKB, CLU, COPS9, CORO2B, COX5A, COX6A1, COX6B1, COX7A2, COX8A, CRYBA1, CSPG5, CTBP1,
CTNNB1, CTNND2, CUL7, CYFIP2, CYP46A1, DBP, DDR1, DHX15, DLK1, DLL3, DLX1, DLX2, DNAJA1, DNAJC9, DPYSL2, EFHD1, EHMT2, EIF3I, EIF4A2, EIF4G2, ELOVL5, EMC3, EPHB1, FABP5, FAM171B,
FASN, FAT1, FBXO2, FGFBP3, FMNL2, FOXG1, FSTL1, FTH1, FYN, FZD2, FZD9, GALNT2, GAMT, GDI2, GDPD2, GHITM, GLUL, GNAI2, GNB2, GOLGA7, GOLM1, GPC1, GPM6A, GPR162, GPR17,
GRM4, GSN, H19, H2AX, H2AZ1, H2BC4, H3-3A, HADHB, HES6, HMGB3, HMGCS1, HMGN1, HMGN3, HNRNPA2B1, HNRNPAB, HNRNPH2, HNRNPK, HNRNPU, HSBP1, HSF4, HSP90B1, HSPA8, HSPB6, HSPD1, HSPE1,
ID3, ID4, IDH2, IDH3G, IGDCC4, IGF2, IGFBP5, INSM1, ISLR, ITGB5, ITM2C, KCNE5, KCNH2, KCNJ10, KLHL7, KPNA2, LCAT, LDB1, LDLRAD3, LRATD1, LRRC58, MAGED2, MAT2A, MATR3, MCM2,
MDH2, ME1, MEG3, MEST, METTL9, MFF, MFGE8, MIAT, MIDN, MN1, MORF4L1, MORF4L2, MRFAP1, MSI1, MTCH1, NDFIP1, NDRG4, NDUFA13, NDUFA2, NDUFA9, NDUFB11, NDUFB5, NDUFB7, NDUFC1, NDUFV2,
NEDD4, NES, NHERF1, NME1, NME2, NNAT, NOTCH1, NOTCH3, NPTN, NR1I4, NREP, NSFL1C, NSMCE4A, NT5DC2, NUDT3, NUP93, NUTF2, OAZ1, ODC1, OLIG1, PAIP2, PAK3, PCBP1, PCNA, PCYOX1,
PDCD4, PDE1B, PDGFRB, PDHA1, PFN2, PGAM1, PGK1, PIK3R3, PLAGL1, PLIN2, PLS3, PMP22, PNRC2, PPIA, PPM1G, PRDX1, PRDX5, PREX1, PRKACA, PSAT1, PSD2, PSMA2, PSMA4, PSMA5, PSMB3,
PSMB4, PSMB5, PSMB7, PSMC3, PTGES3, PTMA, PTN, PTP4A2, PTPRZ1, RAB11A, RAB1A, RAB5A, RAD21, RAN, RANBP1, RANBP9, RAP1GAP, RBBP7, RCN2, RELN, RHEB, RLBP1, RND2, RNF145, RPL11,
RPL13, RPL22, RPL24, RPL27, RPL27A, RPL32, RPL34, RPL35, RPL35A, RPL36, RPL36A, RPL37A, RPL38, RPLP1, RPLP2, RPN1, RPS10, RPS13, RPS17, RPS21, RPS24, RPS26, RPS27A, RPS27L, RPS29,
RPS7, RPS8, RPSA, RRM2, RTN2, RTN3, S100A16, SAR1B, SARAF, SDHC, SEM1, SEPTIN7, SESN3, SFR1, SFRP1, SFRP2, SFXN5, SLC20A1, SLC22A23, SLC25A4, SLC38A3, SLC48A1, SNRPD2, SNRPE, SNRPG,
SOX2, SOX3, SPTAN1, SRSF5, SRSF9, SSR3, STT3B, SUB1, SUMO1, SUMO2, SYT11, TACC2, TBCA, THBS3, TJP1, TMA7, TMCO1, TNC, TOMM6, TOX2, TOX3, TRIM28, TSPAN14, TSPAN7, TTYH1,
TTYH3, TUBA1A, TUBB2B, TVP23B, UBC, UBE2H, UBL3, UBQLN2, UGT1A10, UQCC2, UQCR11, UQCRFS1, UQCRH, VBP1, VCP, VDAC2, WNT7B, WSB1, YBX1, YWHAE, YWHAQ, YWHAZ

Experiment: PLAGL2 OE MOUSE GSE21143 CREEDSID GENE 2546 UP
